Organism: Mus musculus
Source: Enrichr library Gene Perturbations from GEO
Set type: genes differentially expressed after knockdown, knockout, mutation or overexpression of the named gene
Resource: http://www.ncbi.nlm.nih.gov/geo/

Up-regulated or higher (243):
Pnlip, Dgat1, Cpa1, Parp14, Spink1, H2-Eb1, Atp5mk, Rpn1, Actn4, Ces2c, Ano6, Cox5b, Pdia2, Fabp2, Dgat2, Plin2, Clps, Rpl28, Gmppb, Bcl2l15, Fabp1, Cel, Tuba4a, Pgd, Pcbp1,
Tmem181b-ps, Rpl39-ps1, Ctss, Reg3g, Tmed2, Chdh, Tmbim1, Prpsap1, Fhip2b, Hmgcs1, Cndp2, Rpl23, Mvp, Zg16, Reg3b, Pnliprp1, Dpep1, Fzd5, St14, Myh14, Atp5f1a, Mgam, Ckb, Abcg5, Pla2g1b,
Mt1, Cdkn2b, Oas1a, Pcbd1, Gm6402, Ak2, Fos, Hadh, Bltp2, Slc25a20, Sprr2a2, Sack1e, Gale, Ubald2, Ifi35, H2-Aa, Enpp3, Apoa1, Hexa, Soat2, Capns1, Mt2, Serpinb1a, Rpl23a, Gsdmc,
Tm4sf20, Atp5me, Ms4a18, Gm5526, Amn, Tff3, Cd74, 4833439L19Rik, Rpl36al, Bco2, Mcfd2, Cela1, Uba52, Cdh17, Tm4sf5, Cdkn1a, Ctrc, Ifi27l2b, Apoc3, Nherf1, Prr13, Pla2g4c, Clca1, Klk1, Gm12481,
Cdhr5, Ca4, Ms4a10, Agpat4, Fam3b, Misp, Slc7a9, Pmp22, Gna11, Nfkbia, Cela3b, Reg2, Mcur1, Rplp1, Lgals3, LOC100503055, Sec24d, Nfe2l2, Nomo1, P4hb, Ppib, Irgm2, Ndufv3, Gm11545, Defa-rs12,
Gphr, Creb3l3, Muc17, Cox4i1, Aldob, Slc43a2, Ndufa13, Ech1, Prss2, Vil1, Phgr1, Aldh1a1, Mep1b, Gltp, Plac8, Vamp3, Anxa13, Guca2a, Hkdc1, Mxd1, Cisd3, Ctrb1, Xpnpep1, Rnase1, Pnliprp2,
Mien1, Enpep, Adh1, Sycn, Krt8, Tkt, Pxdc1, Slc35b1, Apob, Gp2, Myo1a, Slc6a8, Gm16374, Tmem45b, Tapbp, Defa-rs2, Cldn7, Glud1, Gmds, Irf1, Usf3, Rps26, Serp1, Rfk, Cyb5a,
Sprr2a1, Amy2a4, Ctrl, Spink4, Gstm3, Dhrs1, Slc28a2, Uqcr11, Muc2, BC031181, Dtx3l, Tmsb10, Cox6b1, Nmi, Atosb, Efhd2, Aoc1, Coxfa4l3, Maob, Trim25, Acsl5, Reg3a, Anxa4, Tprg1l, Khk,
Cela2a, Trim31, Krt20, Clca4a, Naaladl1, Gip, Uqcrb, Atp5pf, Gsdmc2, Cpb1, Defa31, Lgals2, 4930526I15Rik, Coa5, Tmbim6, Rrbp1, Try5, Ndufa1, Hspd1, Sptssa, Adamdec1, Ndrg1, Reep6, Vdac1, Pitpna,
Neat1, Itpripl2, Lypd8, Spint2, Mgst2, Gsdmc4, Atp5mc3, Nucb1, Dynlt1a, Prss3b, Rps6-ps4, Gpx2, Cyp4f14, Calml4, Cpa2, Rpl17-ps9, Parp9, Ms4a8a

Down-regulated or lower (357):
AY761184, Ero1a, Ywhaq, Rbmxl1, Ung, Ifitm3, Cct5, Rpl22l1, Rbbp7, Rps15a, 2010106E10Rik, LOC630855, GM6453, Impdh2, Hsd17b10, Snrpe, Rplp2, Defa22, Naxe, Morf4l1-ps1, Chgb, Snrnp40, Ndufa9, Bccip, Eef1g,
Gtpbp4, Septin7, Rps27l, Magoh, Ddx3x, Igkv8-30, Xist, Rps13, Ndufb6, Alyref2, Naca, Csrp2, Mtm1, Ddx1, Rpl11, Atp5po, Farsb, Myb, Rplp0, Cct4, Tfb2m, Pigr, H2az2, Aldh1b1, Akr1c12,
Snrpg, Rpl14-ps1, Pdcd4, Mrpl24, Rpl26, Gm19579, Cyp3a25, Ddx5, Rpl36, Hsp90aa1, Bag1, Hnrnpr, Ybx3, Itln1, Hmga1b, Etfa, Rps24, Psma2, Ppp1cc, Rpl22, Rps23, Akr1c13, Rpl18a, Romo1, Apex1,
Cct6a, Prdx2, H3f5, Atp2b1, Rpl7, Ran, Dcaf13, Lsm5, Prim1, Gcsh, Ugt2b35, Anp32b, Hnrnpa3, Lsm3, Rps6-ps2, Ndufs3, Rpl21, Rpl18, Pcna, Papss2, Rpl8, Ndufs6, Prap1, Tomm20, Iglc3,
Mpc2, Cnbp, Hnrnpk, Ivns1abp, Rtraf, Tubb2b, Lyz2, Hpf1, Gm12191, Uqcrc1, Npm1, Hacd1, Cdca8, Rnaset2b, Phf5a, Hsp90ab1, Agmo, Vbp1, Ywhae, GM19558, Lbr, Hmgb2, Rps10, Cnn3, Adh5,
Uqcc5, Srsf1, Fbp1, Sumo1, Vcp, Hsp90b1, Ppp2ca, Idh3g, Phb2, Gm6788, LOC100048552, Tdg, Atp5f1c, Ubb-ps, Cbx3, Nptn, Phyh, Tagln2, Reg1, Slc12a2, Sdhd, Defa29, Mettl9, Cox5a, Plp2,
Rpl17-ps10, Ndufb5, Sh3bgrl, Hmgn2-ps1, Ociad2, Gm5805, Dhx15, Hmgn5, Srsf3, Tmed10, Fkbp3, Anp32e, Eef2, Macroh2a1, Cks1b, Btf3, Cyb5r4, Cfdp1, Slc25a5, Cacybp, Gm11847, Abhd3, Cdh1, Jpt1, Mcm4,
Atp5pb, H2-Q2, Cetn3, Eif3e, Cyp3a11, Smc4, Dnajc9, Defa5, Hopx, Rpl3, U2af1, Sdc4, Ddx39a, Cks2, Cyp3a13, Alpi, Ppp1cb, Prdx4, Rpl36a, Gsta1, Rpl13, Tma7, Rpl35, Eif4a1, GM3601,
Fh1, Ada, Gm10269, Hspa5, Ncoa4-ps, Nme2, Psmd6, Gnl3, Gpx1, Ndufv2, Cct2, Rps12-ps24, Gm1123, Uqcrh, Ezh2, Ahcy, Rpl32, Paics, Rpl31-ps12, Rpl24, Fnta, Rps18, Pbk, Rps5, Taf9-ps,
Olfm4, Eef1b2, Ptges3, Rpl37a, Fth1, Mcm6, Rps25, Ppa1, H2-T13, Atad3a, Trim28, Ctnnb1, Atp5f1b, Gvin5, Emg1, Rpl12, Gsto1, Slc13a1, Psme1, Tuba1a, Fbp2, Ppm1g, Tsr1, Ppia, Rps4x,
Cyp2b10, Cmtm6, Rheb, Hmgn1, Uba2, Timm8a1, Hprt1, Ssrp1, Ywhah, Rrs1, Nono, Dnaja1, Eif2s3x, Dek, Anapc5, Cyp2c65, Ect2, H2-T7, Rps27a, Mki67, Mcm5, Park7, GM20253, Lct, Rpl6,
Jchain, Dpy30, LOC100504949, Scpep1, Gm2710, Slc40a1, Selenop, Dnmt1, H2ac23, Emc2, Rbm7, Rpl14, Rps8, Tuba1c, Matr3, Ccnd2, Eif3i, Hspe1, Snrpd2, Eif3f, Rpa1, Erdr1x, Rrm2, Sumo2, Cd24a,
Prdx1, Srsf7, Ptgr1, Rpl10a, Rps3a1, Hnrnpu, Hnrnpul1, Hspa8, Rps19, Cps1, Hnrnph2, Ube2e1, Kpna2, Slc2a2, H2az1, Tmsb4x, Rpl27a, Rpl38, Nucks1, Fbl, Lgals6, Gm3150, Hmgb3, Rpl27, Cat,
Rpl4, Iglc2, Tcp1, Defa24, Stmn1, Mat2a, Ndufs2, Dbr1, Rpl37rt, Cdc20, Rps18-ps6, Vdac3, Tubb5, Morf4l1, Ifitm2, Arg2, Mcm7, Calm2, Dsp, Sdhb, Eif3a, Abracl, Adh6a, Ciao2a, Rps21,
Ppp1ca, Lig1, Gm8203, Mdh1, Pls1, Odc1, Rad21

Gene set: CTNNB1 Inactivation mouse GSE8818 sample 655
Study: GSE8818
